# Tucidinostat_NCI-H661

Organism: Homo sapiens
Source: Harmonizome dataset Tahoe Therapeutics Tahoe 100M Perturbation Atlas
Set type: drug perturbation
Association: gene-drug perturbation associations by differential expression of gene following drug perturbation
Measurement: gene expression by RNA-seq

Tucidinostat perturbation in NCI-H661 cell line (Tahoe Therapeutics)

Increased expression (100):
- COL5A2 (collagen type V alpha 2 chain)
- RERE (arginine-glutamic acid dipeptide repeats)
- ADGRL3 (adhesion G protein-coupled receptor L3)
- JMJD1C (jumonji domain containing 1C)
- ZEB2 (zinc finger E-box binding homeobox 2)
- FNDC3B (fibronectin type III domain containing 3B)
- NFKBIA (NFKB inhibitor alpha)
- TRIO (trio Rho guanine nucleotide exchange factor)
- GLS2 (glutaminase 2)
- METAP2 (methionyl aminopeptidase 2)
- ARHGAP15 (Rho GTPase activating protein 15)
- ATP5F1B (ATP synthase F1 subunit beta)
- MAP4K4 (mitogen-activated protein kinase kinase kinase kinase 4)
- PLPP1 (phospholipid phosphatase 1)
- TSC22D2 (TSC22 domain family member 2)
- EIF4A2 (eukaryotic translation initiation factor 4A2)
- NRG1 (neuregulin 1)
- ITGAV (integrin subunit alpha V)
- VAPA (VAMP associated protein A)
- RAPGEF2 (Rap guanine nucleotide exchange factor 2)
- RBM25 (RNA binding motif protein 25)
- PHLPP1 (PH domain and leucine rich repeat protein phosphatase 1)
- FAM171B (family with sequence similarity 171 member B)
- SLIT2 (slit guidance ligand 2)
- ENAH (ENAH actin regulator)
- MEF2C (myocyte enhancer factor 2C)
- B4GALT5 (beta-1,4-galactosyltransferase 5)
- NFIB (nuclear factor I B)
- PCBP2 (poly(rC) binding protein 2)
- RNF13 (ring finger protein 13)
- CRIM1 (cysteine rich transmembrane BMP regulator 1)
- MEF2A (myocyte enhancer factor 2A)
- RBMS3 (RNA binding motif single stranded interacting protein 3)
- TEAD1 (TEA domain transcription factor 1)
- GOLGA4 (golgin A4)
- FIGN (fidgetin, microtubule severing factor)
- MEMO1 (mediator of cell motility 1)
- PDE3A (phosphodiesterase 3A)
- ZNF608 (zinc finger protein 608)
- ADAM9 (ADAM metallopeptidase domain 9)
- FRMD5 (FERM domain containing 5)
- CCNL1 (cyclin L1)
- CDC14A (cell division cycle 14A)
- USP34 (ubiquitin specific peptidase 34)
- SMG7 (SMG7 nonsense mediated mRNA decay factor)
- RIGI (RNA sensor RIG-I)
- PARD3B (par-3 family cell polarity regulator beta)
- MAML2 (mastermind like transcriptional coactivator 2)
- MBIP (MAP3K12 binding inhibitory protein 1)
- YWHAQ (tyrosine 3-monooxygenase/tryptophan 5-monooxygenase activation protein theta)
- CCNYL1 (cyclin Y like 1)
- SRPK2 (SRSF protein kinase 2)
- MATR3 (matrin 3)
- ETNK1 (ethanolamine kinase 1)
- PPFIBP1 (PPFIB scaffold protein 1)
- TMEM135 (transmembrane protein 135)
- ANKRD28 (ankyrin repeat domain 28)
- DYNC1H1 (dynein cytoplasmic 1 heavy chain 1)
- HNRNPH1 (heterogeneous nuclear ribonucleoprotein H1)
- WDR43 (WD repeat domain 43)
- PUM1 (pumilio RNA binding family member 1)
- TMEM64 (transmembrane protein 64)
- AKT3 (AKT serine/threonine kinase 3)
- PGAP1 (post-GPI attachment to proteins inositol deacylase 1)
- SLC25A2 (solute carrier family 25 member 2)
- TOX (thymocyte selection associated high mobility group box)
- RUNX1T1 (RUNX1 partner transcriptional co-repressor 1)
- SALL4 (spalt like transcription factor 4)
- SFSWAP (splicing factor SWAP)
- TPM1 (tropomyosin 1)
- PTPN14 (protein tyrosine phosphatase non-receptor type 14)
- MLLT10 (MLLT10 histone lysine methyltransferase DOT1L cofactor)
- KDM5B (lysine demethylase 5B)
- TOP1 (DNA topoisomerase I)
- TRPS1 (transcriptional repressor GATA binding 1)
- FANCL (FA complementation group L)
- SATB2 (SATB homeobox 2)
- CPA6 (carboxypeptidase A6)
- OSBPL9 (oxysterol binding protein like 9)
- SHROOM3 (shroom family member 3)
- SLMAP (sarcolemma associated protein)
- OPHN1 (oligophrenin 1)
- SLC38A2 (solute carrier family 38 member 2)
- APPBP2 (amyloid beta precursor protein binding protein 2)
- NFIA (nuclear factor I A)
- PDLIM5 (PDZ and LIM domain 5)
- HEATR5A (HEAT repeat containing 5A)
- UBN2 (ubinuclein 2)
- FOXO1 (forkhead box O1)
- POLR2B (RNA polymerase II subunit B)
- RIMS2 (regulating synaptic membrane exocytosis 2)
- CDV3 (CDV3 homolog)
- CD2AP (CD2 associated protein)
- TFG (trafficking from ER to golgi regulator)
- ANKFY1 (ankyrin repeat and FYVE domain containing 1)
- SPRED2 (sprouty related EVH1 domain containing 2)
- FYCO1 (FYVE and coiled-coil domain autophagy adaptor 1)
- ZC3HAV1 (zinc finger CCCH-type containing, antiviral 1)
- APMAP (adipocyte plasma membrane associated protein)
- BNC2 (basonuclin zinc finger protein 2)

Decreased expression (100):
- VIM (vimentin)
- HSPA5 (heat shock protein family A (Hsp70) member 5)
- CDH6 (cadherin 6)
- GPC3 (glypican 3)
- COL11A1 (collagen type XI alpha 1 chain)
- GAPDH (glyceraldehyde-3-phosphate dehydrogenase)
- RPS16 (ribosomal protein S16)
- PTMA (prothymosin alpha)
- RPS6 (ribosomal protein S6)
- P4HA1 (prolyl 4-hydroxylase subunit alpha 1)
- COL3A1 (collagen type III alpha 1 chain)
- PGK1 (phosphoglycerate kinase 1)
- RPL23 (ribosomal protein L23)
- TMSB10 (thymosin beta 10)
- CTNNA3 (catenin alpha 3)
- CALR (calreticulin)
- KDM3A (lysine demethylase 3A)
- ACTG1 (actin gamma 1)
- RPLP1 (ribosomal protein lateral stalk subunit P1)
- HSP90B1 (heat shock protein 90 beta family member 1)
- IRF2BP2 (interferon regulatory factor 2 binding protein 2)
- BMPR2 (bone morphogenetic protein receptor type 2)
- PCLO (piccolo presynaptic cytomatrix protein)
- SMYD3 (SET and MYND domain containing 3)
- PHIP (PHIP subunit of CUL4-Ring ligase complex)
- EIF1 (eukaryotic translation initiation factor 1)
- RPLP0 (ribosomal protein lateral stalk subunit P0)
- DST (dystonin)
- AKAP12 (A-kinase anchoring protein 12)
- HSPD1 (heat shock protein family D (Hsp60) member 1)
- COL1A2 (collagen type I alpha 2 chain)
- PEG10 (paternally expressed 10)
- RPS8 (ribosomal protein S8)
- MACF1 (microtubule actin crosslinking factor 1)
- ERO1A (endoplasmic reticulum oxidoreductase 1 alpha)
- NPAS3 (neuronal PAS domain protein 3)
- GNAS (GNAS complex locus)
- RPS12 (ribosomal protein S12)
- RPS13 (ribosomal protein S13)
- BACH2 (BACH transcriptional regulator 2)
- MRPS30 (mitochondrial ribosomal protein S30)
- SNX6 (sorting nexin 6)
- YBX1 (Y-box binding protein 1)
- MAP4 (microtubule associated protein 4)
- SMG1 (SMG1 nonsense mediated mRNA decay associated PI3K related kinase)
- HSPB1 (heat shock protein family B (small) member 1)
- PDIA3 (protein disulfide isomerase family A member 3)
- HECTD1 (HECT domain E3 ubiquitin protein ligase 1)
- TPT1 (tumor protein, translationally-controlled 1)
- CTNNA2 (catenin alpha 2)
- RACK1 (receptor for activated C kinase 1)
- LDHA (lactate dehydrogenase A)
- SCD (stearoyl-CoA desaturase)
- RPL34 (ribosomal protein L34)
- ADGRV1 (adhesion G protein-coupled receptor V1)
- CEP350 (centrosomal protein 350)
- RPL5 (ribosomal protein L5)
- MDK (midkine)
- DMD (dystrophin)
- RAI1 (retinoic acid induced 1)
- ENO1 (enolase 1)
- RPL35A (ribosomal protein L35a)
- NTM (neurotrimin)
- PJA2 (praja ring finger ubiquitin ligase 2)
- TFRC (transferrin receptor)
- SSR1 (signal sequence receptor subunit 1)
- ROBO2 (roundabout guidance receptor 2)
- RPL7 (ribosomal protein L7)
- SSR3 (signal sequence receptor subunit 3)
- TPR (translocated promoter region, nuclear basket protein)
- CSNK1A1 (casein kinase 1 alpha 1)
- SREBF2 (sterol regulatory element binding transcription factor 2)
- PRKAR2A (protein kinase cAMP-dependent type II regulatory subunit alpha)
- PARD3 (par-3 family cell polarity regulator)
- RPL36A (ribosomal protein L36a)
- SRRM2 (serine/arginine repetitive matrix 2)
- NCOA1 (nuclear receptor coactivator 1)
- RPS2 (ribosomal protein S2)
- MAP3K2 (mitogen-activated protein kinase kinase kinase 2)
- LOC112694756 (uncharaterized LOC112694756)
- TNRC6B (trinucleotide repeat containing adaptor 6B)
- CSDE1 (cold shock domain containing E1)
- LYST (lysosomal trafficking regulator)
- RPL26 (ribosomal protein L26)
- PTK2 (protein tyrosine kinase 2)
- HMGB2 (high mobility group box 2)
- SCAF11 (SR-related CTD associated factor 11)
- DYRK1A (dual specificity tyrosine phosphorylation regulated kinase 1A)
- FST (follistatin)
- ARID1B (AT-rich interaction domain 1B)
- ST13 (ST13 Hsp70 interacting protein)
- CECR2 (CECR2 histone acetyl-lysine reader)
- GSK3B (glycogen synthase kinase 3 beta)
- ERBB4 (erb-b2 receptor tyrosine kinase 4)
- ELF2 (E74 like ETS transcription factor 2)
- NCAM2 (neural cell adhesion molecule 2)
- ZNF609 (zinc finger protein 609)
- CHD1 (chromodomain helicase DNA binding protein 1)
- RPS21 (ribosomal protein S21)
- TRIM2 (tripartite motif containing 2)
